# Mapping Allelome Tissue-Specific Allelic GSE75957 13

Organism: Mus musculus
Source: Enrichr library RNAseq Automatic GEO Signatures Mouse
Set type: genes differentially expressed between conditions of a GEO RNA-seq study

Up-regulated or higher (250):
Abca8a Abhd18 Ablim1 Acacb Acadm Acadvl Aco2 Acsl1 Acss1 Actc1 Ak1 Akap6 Aldh6a1 Aldoa Alpk2 Alpk3 Angpt1 Ank2 Ankrd23 Antxr2 Asph Atp1a2 Atp2a2 Atp5f1a Atp5f1b
Atp5mf Atp5mj Atp5mk Atp5pd Atp5po Bicd1 Btbd1 Cacna1c Cacna2d1 Cap2 Cavin2 Cavin4 Ccdc141 Ccng1 Cdc37l1 Cdh13 Cdh2 Cfh Chchd3 Chpt1 Clic5 Cmya5 Coq10a Coq8a Coq9
Corin Cox4i1 Cox5b Cox7a1 Cox7b Coxfa4 Cp Cpe Cpeb3 Cped1 Creb5 Cryab Csde1 Cxadr Dcn Des Dlat Dmd Dmpk Ech1 Echs1 Eci1 Ehbp1l1 Eno3 F13a1
Fabp4 Fam174b Filip1 Fmn1 Fndc5 Fry Fundc2 Fyco1 Gas6 Ghr Gm17132 Golga4 Got1 Gpam Gpcpd1 Hadha Hadhb Hmcn1 Homer1 Hspb7 Idh2 Ift81 Inpp4b Irs1 Ivns1abp
Jph2 Kansl1l Kcnj2 Kif1b Kiz Klhl24 Lama2 Lbh Ldb3 Limch1 Lmo7 Lpl Lrrc2 Lrrc39 Lynx1 Lyz2 Macrod1 Map3k20 Mbnl1 Mdh1 Me3 Mef2c Mindy2 Mlf1 Mmut
Mpc1 Msi2 mt-Atp8 mt-Co1 mt-Co3 mt-Nd3 mt-Nd5 mt-Nd6 Mtrnr2l7 Mtus2 Mybpc3 Myh7b Myl3 Mylk3 Myom1 Myom2 Myzap Nbeal1 Nceh1 Ndrg2 Ndufa6 Ndufa9 Ndufaf4 Ndufb10 Ndufb3
Ndufb5 Ndufb9 Ndufc1 Ndufs1 Ndufv1 Ndufv2 Ndufv3 Nebl Nexn Nfib Nipsnap2 Nnt Nr1d2 Nrp1 Ogn Oxct1 Paqr9 Pcdh7 Pcmtd1 Pcp4l1 Pde3a Pde4dip Pdha1 Pdhb Pdk1
Pdlim5 Pfkfb2 Pfkm Phf20l1 Phyh Pik3r1 Pink1 Pkia Plaat3 Plce1 Pln Popdc2 Ppargc1a Ppm1k Ppp1r12b Ppp1r14c Ppp1r3c Prkaa2 Prox1 Ptgr2 Pygb Pygm Qki Ralgapa1 Rasal2
Rbm20 Retreg1 Rgs5 Rilpl1 RP24-560O24.2 Rragd Ryr2 Cd36 Schip1 Scn5a Sdhb Sdhc Slc25a13 Slc25a20 Slc25a34 Slc25a4 Slc4a3 Slc8a1 Slmap Smpx Sod2 Sorbs2 Sord Sptb Srl
Sspn Strip2 Sucla2 Svil Syne1 Tmem38a Tmem65 Tmtc1 Tnni3 Tnnt2 Tpm1 Trdn Ttn Tuba8 Txlnb Uqcr10 Uqcr11 Uqcrfs1 Usp13 Vldlr Vwa8 Zbtb20 Zeb2 Zfp1003 Zfp106

Down-regulated or lower (250):
2900026A02Rik, Aamp, Abcb1b, Actb, Actg1, Actn4, Actr2, Actr3, Adam10, Adcy7, Adgrg1, Afap1, Afap1l2, Alpl, Amot, Ankrd13a, Anp32b, Anxa11, Anxa2, Anxa4, Ap2a2, Arhgap1, Arhgap23, Arhgdia, Arhgef1,
Arhgef5, Arhgef6, Arpc1b, Arpc2, Atp11a, Atp6v0c, Atp6v0d1, Atxn10, Baz2a, Bbx, Bcap31, Bcar1, Bcar3, Bclaf3, Brd3, Brd4, Btg2, C2cd2, Ca4, Cald1, Cd164, Cd9, Cdh3, Cdh5, Cdkn1c,
Cfl1, Clip2, Cmtm4, Cnn3, Creb3, Csnk1d, Csrp1, Ctdspl, Ctr9, Ctsa, Cttn, Cul4b, Cul7, Cyb5r3, Ddb1, Ddr1, Dlg5, Dlgap4, Dnaja1, Dnmt3a, Dock5, Eif1, Eif1a, Epn3, Eps8l2,
Ero1a, Errfi1, Ets2, Ext2, Ezr, F2r, Fam91a1, Fbxl19, Fbxw8, Fkbp1a, Flnb, Fn1, Fscn1, Ftl1, Ftl1-ps1, Ganab, Gata2, Glmp, Gm13340, Gm2a, Gnai3, Gnb1, Gng12, Gpr137b, Gprc5c,
H3f3b, Hbb-bt, Helz, Hic2, Hmgn1, Hmgn2, Hmgn5, Hnrnpa2b1, Hnrnpa3, Hnrnph1, Hsd17b2, Igf2, Iqgap1, Itga3, Itga5, Jade1, Jade3, Kank1, Kazn, Khnyn, Klf13, Klhl13, Krt18, Krt19, Krt7,
Krt8, Lama5, Las1l, Lasp1, Lepr, Lgals1, Lgals9, Llgl2, Lrp10, Lrrc59, Maged1, Maged2, Maoa, Mbnl3, Mest, Mlec, Morc4, Morf4l2, Mta3, Mtmr4, Myh9, Myof, N4bp2, Natd1, Ndrg1,
Nectin2, Niban2, Nid1, Nid2, Noct, Nrk, Nucleolin, Otud5, P4hb, Pabpc1, Pcbp1, Pdlim1, Pea15a, Peg3, Pgrmc1, Phf8, Plagl1, Plbd1, Plvap, Plxnb1, Poldip3, Pparg, Ppia, Ppp1r15b, Prdx4,
Prelid1, Prkci, Prrc2a, Prrc2b, Cap1, Ptbp3, Rad21, Rap2c, Rbms1, Rbms2, Ripor1, Rlim, Rnf4, Rnf44, Rpl10, Rps16, Rps19, Rrbp1, Rybp, Sdc1, Septin8, Septin9, Serpine2, Serpinh1, Shisa5,
Sin3b, Slc13a4, Slc26a2, Slc2a1, Slc30a4, Slc38a1, Slc38a4, Slc38a6, Slc39a14, Slc3a2, Slc40a1, Slc45a4, Slc4a2, Slc7a1, Slc7a5, Spen, Spin1, Stt3a, Tagln2, Tardbp, Tbrg1, Tdrp, Tfrc, Tgm2, Tinagl1,
Tmbim6, Tmem150a, Tnrc18, Tns3, Tpcn1, Trim25, Trrap, Tuba1b, Uba6, Ubb, Ube2h, Ube2o, Ube2z, Unc119b, Vasp, Vat1, Ywhab, Ywhae, Ywhag, Ywhaz, Zfp36l3, Zfp655, Zim1, Zmiz1, Zwint

Study: GSE75957
